Organism: Homo sapiens
Source: Harmonizome dataset LINCS L1000 CMAP Chemical Perturbation Consensus Signatures
Set type: small molecule perturbation
Association: gene-small molecule associations by differential expression of gene following small molecule perturbation
Measurement: gene expression by L1000 assay

Increased expression (263):
DENND3, ALLC, NECTIN1, GALNT6, EBI3, HELLS, IRGQ, CRYBG1, FRMPD1, ACVRL1, MTR, CLN6, IZUMO4, MTUS1, RGS12, WBP4, NR2F2, DRAM1, RORB, FDXR, SH2B2, CACNB3, TCHH, CDC42EP4, AREL1,
MPZ, RBMY2FP, INSL6, PNPO, SAP30L-AS1, HNRNPAB, BNC2, APBB3, HMHB1, HOXD1, SLC39A8, SLC4A8, TREX2, MISP, NOL8, NAT9, UBAP2, SMC1A, ADGRE1, TMPRSS5, FAM174B, SPR, SNAPC4, AEN, RUNX1,
SCN10A, HTR3A, BCAT2, CHRNB3, CD70, AMH, OAS3, GPR157, KRT84, SORL1, NR5A1, TNFRSF8, NCDN, PPRC1, SGSH, C22orf31, SHH, NRG2, SCN7A, SERPINA1, LGALS13, GHSR, CNOT3, PRICKLE3, CLDN11,
ACSM1, CRLF2, ZSCAN2, KLF13, CAVIN2, KCNK12, PSMC5, LIG1, PRMT2IP, PRAMEF11, AFF2, CASKIN2, MAPK8IP1, RET, IL37, BAZ2A, HCG9, RRAD, LILRA1, PPCDC, PALMD, SEC14L3, HARS1, HIC1, SLC34A2,
PIGZ, DNAAF8, PLA2G2F, STK10, SCN11A, MBD1, PCDH1, FUT8, DNAJB2, CARD10, NDNF, FANCA, ZNF706, RAB21, ASMTL-AS1, ROS1, PIK3C2B, ARHGEF10, CIAPIN1, ABLIM1, IVD, ZNF446, DDX42, PDZD8, POU2F1,
CAPN11, LGALS3BP, EWSR1, POLR3G, TTC23, OSR2, CLTB, PHLDA3, SLC18A1, FSHR, MTMR10, NR4A1, CAPN5, CCDC47, ABCA12, PRKD2, CPNE6, TRIM5, FN3K, ADGRV1, CAPRIN2, PCDHGC3, GPR15, RTN2, ASPA,
CPSF6, OR2J3, EMX1, SPRY2, SFTPD, FXN, TACC2, SCGB2A1, SLC24A2, PPEF1, GAS2, GPR39, ASAP2, TRIM15, IL18R1, CDX4, LIMK2, GUCY2C, OR10H1, YJU2, SLC25A42, ASCL2, SPON2, FOXD3, PGS1,
IL20RA, C10orf95, SEZ6L2, FAT2, WT1-AS, PART1, TNFRSF25, ANXA9, GPR50, HEATR1, CERS4, RNF31, NRL, PITPNM3, CROCC, ITPR2, CHAT, APBA3, ACTMAP, CREB3L1, SFTPC, MVK, CDC42BPB, PDZD2, WDR43,
PRDM5, EFR3A, ADGRE3, ECE1, IL22, ANGPT4, FAF2, RAB15, SLC75A1, SERPINA5, REXO4, MAP4K2, MMP10, CHRNA1, TJP2, REEP4, TIMCC, SNX29P2, SEMA3G, LAMA2, NR1H2, DPP4, DNPEP, GPLD1, SH3PXD2A,
MMP24, CC2D1A, SOX12, LRRC3, TUBG1, TEX261, ATP1A3, ADGB, FTO, SCRIB, NDRG4, ANGPTL7, TNFSF11, DSC1, LIMS1, HSD3B1, THEM6, PLA2G6, DIAPH2, UBE2D2, FLT4, MICAL1, POU3F3, ASB4, NAP1L1,
JPH3, KPNB1, SMPD2, DNAJB12, GSC2, NOP56, F10, SLC68A1, SFTPA2, GPER1, GAS7, MRPS11, LAMP3

Decreased expression (221):
PRCP RAG1 TMEM248 CISD1 CTLA4 EIF3I PRKCB MPC2 SLC25A40 CALU RRAGA MLF1 MAPK1 RYK COQ3 DPY19L2P2 PIGK GTF2H5 FIG4 PLCD1 MAD2L1BP MED20 BCL7B GRHPR COX8A
ARCN1 ARPC5 HNMT DRAP1 NDUFB2 STK32B H1-6 NIPSNAP2 ITCH PEX19 PICALM HLA-DMA CCL13 CD180 GLOD4 MARCHF7 CAPZA2 MS4A6A HLA-DMB SNX2 FOLR2 STYXL1 UAP1 CSN1S1 CTSB
POLB ELP4 SELPLG HIPK3 LMBRD1 EIF1B TOX3 PPP1CA ACTR3B F13A1 ANXA10 GRIA2 PPIH HACD1 GPX7 CD2AP DBR1 CRMP1 CGGBP1 PTPN22 RBM7 GSTM3 POLR2G RNF141 DDHD2
UBE2C GCNT2 PSMB1 GPN1 MYL6 PPP2CB MKLN1 TAF12 RRAGB H2BC21 MARCHF1 DLG2 PLPPR1 MS4A4A CDC5L MEAF6 APLP2 EGLN1 TNFSF13 TMEM14B CD2 DYNLT1 RINT1 LHFPL2 HAMP
CYBRD1 ASB8 RANBP1 TGDS KCNG1 RBM4 POLR1C VPS35L PPA2 FYN TVP23B LRRC1 MPHOSPH6 CYRIB IMPACT HS3ST1 CLDN7 FCMR MBD4 KRT33B TEX30 TAC3 SELENOF TWSG1 KDELR2
LAMTOR3 VEGFC DLX5 LINC00339 KLHL23 LAIR1 EYA1 TCF4 GIMAP5 MLX SPOP AIP GFOD3P ADRB3 TBC1D1 SCAMP1 CYTL1 P4HA1 SUN2 TMEM134 FMOD SCRG1 STX12 GPD2 SMARCA1
ODC1 TPD52L1 ARSB ACTR3 ATP6V1F POT1 TLR1 CTBS MARCHF5 OARD1 MAPRE1 DYNC1I1 ATP5MG PJA1 HINFP CDK1 OMG FZD7 MAF SNX3 RNASE6 ELSPBP1 EIPR1 CHCHD2 KCTD5
ATRAID TXNRD3 PIK3C3 ATG12 NDRG2 PIK3C2G CHIC2 UBA6 SEC22A GDI2 ZNF253 NMU CCKAR NDUFV2 MYCBP ACO1 SLC25A24 ITPR1 GABRB1 VPS26C LIG4 DCAF6 NXF2 EZH2 CMPK1
KDSR CD68 PTPRO SMAD5 DRC9 TCFL5 ATP1B1 BLTP1 MPC1 CYTH1 RIT1 FCER2 FUT9 COMT TSPO PAX9 SRF WTAP FCGRT CLASP2 DCTN3

Set: BRD-K01478290
